CRCGN017_MCF10A.TP53.M_24H:G04
Homo sapiens, Harmonizome dataset Carcinogenome Chemical Perturbation Carcinogenicity Signatures

1,1-dichloroethane 97.43 um perturbation at 24 h in MCF10A.TP53.M (Carcinogenome)

Set type: small molecule perturbation
Association: gene-small molecule perturbation associations by differential expression of gene following small molecule perturbation
Measurement: gene expression by L1000 assay

Increased expression (21):
- KDM5A (lysine demethylase 5A)
- KIF5C (kinesin family member 5C)
- WDR7 (WD repeat domain 7)
- BPHL (biphenyl hydrolase like)
- CCNF (cyclin F)
- MMUT (methylmalonyl-CoA mutase)
- TIPRL (TOR signaling pathway regulator)
- NOTCH1 (notch receptor 1)
- PAM16 (presequence translocase associated motor 16)
- KAT6B (lysine acetyltransferase 6B)
- KIT (KIT proto-oncogene, receptor tyrosine kinase)
- SHROOM2 (shroom family member 2)
- NVL (nuclear VCP like)
- ACVR2B (activin A receptor type 2B)
- SLCO2A1 (solute carrier organic anion transporter family member 2A1)
- ZNF451 (zinc finger protein 451)
- RHOBTB2 (Rho related BTB domain containing 2)
- FLRT1 (fibronectin leucine rich transmembrane protein 1)
- MSRA (methionine sulfoxide reductase A)
- CRBN (cereblon)
- ARHGEF9 (Cdc42 guanine nucleotide exchange factor 9)

Decreased expression (14):
- OXA1L (OXA1L mitochondrial inner membrane insertase)
- TARBP1 (tRNA guanosine 2 -O-methyltransferase TARBP1)
- PCNA (proliferating cell nuclear antigen)
- DHRS7 (dehydrogenase/reductase 7)
- TM9SF3 (transmembrane 9 superfamily member 3)
- HOXA5 (homeobox A5)
- HAT1 (histone acetyltransferase 1)
- AKR7A2 (aldo-keto reductase family 7 member A2)
- NUSAP1 (nucleolar and spindle associated protein 1)
- DUSP14 (dual specificity phosphatase 14)
- ZWINT (ZW10 interacting kinetochore protein)
- CDC42 (cell division cycle 42)
- CANT1 (calcium activated nucleotidase 1)
- LRRN3 (leucine rich repeat neuronal 3)
